Organism: Mus musculus
Source: Enrichr library Drug Perturbations from GEO
Set type: genes differentially expressed after treatment with a drug or compound
Resource: http://www.ncbi.nlm.nih.gov/geo/

Up-regulated or higher (360):
Arhgdib, Gimap6, Tstd2, LOC665506, Gzmk, Kctd12, Tnip1, H2-Aa, MGC7817, Rpa1, Casp8ap2, Tmem87a, Ggh, Plvap, Rbpms2, Tsks, Dcn, Cd79a, Gbp2, Ms4a1, Jchain, Myo1g, Pdzrn3, Plcg2, Tmem176a,
Slc15a1, Fermt3, Ighg, Themis2, Fam117a, Cd53, Igkv6-23, Gas5, Bach2, Ppnr, Myl9, Glipr1, Tcf4, Hspb1, Rpl13a, Pecam1, Iglv1, Ern2, Pdgfra, Lgals1, Flna, Itih5, Limd2, Ankrd44, Tgfb1i1,
Pnliprp2, Idi1, Kdm2b, Cd37, Chst1, Lyz1, Sparcl1, Cirbp, Ca3, Rps15a, Prkacb, Cd52, Dennd5a, Tnxb, Rgs1, Dmpk, Gsn, Topbp1, Tnc, Col6a3, Hoxa9, Gtf2f2, Nap1l1, C1qb, Zfp386,
Pla2g7, Igkv8-30, Plbd1, Col5a2, Cd22, H2-DMb2, H2-Eb1, Sipa1l2, Cd3d, Mpeg1, Clk1, Frmd6, Laptm5, Ephx1, Sntg2, Rarres2, Aspn, Cnn2, Abcc2, Lyz2, Col6a2, Defa5, Zmym5, Hebp1, Tmem123,
Qpct, C1qc, H2-DMb1, Cxcr4, Pdlim3, Spib, C1ra, Cd74, Cyp2c68, Tpm1, Cpe, Retnlb, Fcgbp, Ccr6, Lck, H2-Ab1, Ptgs1, Ces2a, Cxcl12, Cdk5rap1, Rgs10, Coro1a, Serping1, Ppp1r14a, Ppic,
Trav9d-3, Ly6c1, Spink1, Gimap4, Ptprc, Il6st, Fabp5, Sash3, Shisa2, Cyp2e1, Flot2, F2r, Des, Mup7, Fermt2, Satb1, Gdf10, Clca1, Ripor2, Arhgap45, Bgn, Mustn1, Igfbp7, Clu, Ighg2b,
Clic4, Bicc1, Col6a1, Tuba1b, Pou2af1, Abhd1, 1200015M12Rik, Ccl5, Sell, Zfhx3, Nrp1, Acsm3, Mndal, Elp1, Tgtp1, Cd34, Blk, Hoxa11os, GM3601, Gpr137b-ps, Srgn, C1qa, Ctse, Scin, Igfbp4,
Irf1, Igkv15-103, Gm10268, B3gnt5, Hexb, Cd3g, Ogn, Ighm, Fabp6, Ifi209, Ints14, Rasa3, Slc37a2, Lum, Lpo, Tagln, Pros1, Ecm1, Sash1, Was, Mylk, Orc6, Spta1, Samd4, Pcp4,
Napsa, Anxa8, LOC433053, Fam111a, Basp1, Edn1, Gpx3, Col1a2, Myh11, Steap4, Slc24a3, Rwdd2b, Mbnl1, Serpina3n, Cav1, Xlr4c, Nrbp2, Lcp1, S100a14, Tuba1a, Eid1, Paics, Cd274, Tgfbi, Mfge8,
Prkcb, Cyfip2, Vim, Gyg1, Best2, Ddit4, Cavin2, Tnfrsf13c, Eno3, Niban1, Zmym4, Col4a1, Igh-VJ558, Tpm2, Pbxip1, Ltbp3, Scd1, Thbs4, Actg2, Apobec3, Ltb, St3gal6, Fabp4, Postn, Adamdec1,
Insl5, Tcf21, Ms4a6b, Pdlim4, Irag2, Serpina1a, Acta2, Mdfic, Lsp1, Cald1, Rgs5, Cyrib, 6820431F20Rik, Cd79b, Tcra, Ets1, Cxcl13, Il2rg, Sdc4, Stx2, Mcam, Mptx1, Tecpr1, Col3a1, Col1a1,
Akr1b1, Apoe, Fn1, Csrp1, Msn, Slc25a4, Igkv9-120, Adipoq, Lrrc58, Cnn3, Loxl1, Gsdmc, Ms4a4b, Wnk4, C3, Wasf1, Ubd, Smtn, Fstl1, Cd83, Ckb, H2-DMa, Cd19, Klf2, Aoc3,
Tns1, Dpt, Palld, Rcsd1, Mmp2, Hsd3b2, Nkg7, Ramp2, Naf1, Lims2, Sipa1, Hoxb13, Cxcr5, Med30, Rac2, Dram1, Capn2, Mgp, Clmp, Tnfaip8, Ghr, Prkd3, AW112010, LOC381765, AI842136,
Gucy2c, Ncapg2, Adh1, Cd48, Fyn, Zbtb20, Mxra8, Wwtr1, Atm, Optc, Ptprf, Sh3bgr, Fxyd4, Gramd1a, Rps15, Sval1, Fxyd6, AU020206, Hvcn1, Ccl21a, Slc15a2, St3gal4, Rhoj, Sparc, Gm20559,
Acot10, Cytip, Rep15, Cnn1, Reg4, Gm9222, Tsr1, Cfd, Col4a2, Cd200

Down-regulated or lower (240):
2010106E10Rik, Abcg5, Abhd3, Abhd6, Acaa1b, Ace, Ace2, Acox1, Acp6, Acsf2, Acsm1, Ada, Adra2a, Akr1b7, Akr1c18, Aldh1b1, Aldob, Amacr, Amn, Amy2a4, Anpep, Aoah, Dao, Apoa1, Apoa4,
Apob, Apoc2, Apoc3, Areg, Arg1, Arg2, Atp12a, B3gnt3, B4galt4, Barx2, Bhlhe40, Bpnt1, Bst2, C1qtnf4, Ca12, Cpb1, Cbr3, Ccdc71l, Ccdc91, Cd177, Cdk18, Ceacam10, Ceacam12, Cel, Cela2a,
Cela3b, Ces1f, Ces1g, Cgref1, CLCA4, Cldn15, Cldn2, Cndp2, Cpa1, Cpa2, Cpne2, Creb3l1, Crot, Cst6, Gip, Ctrb1, Ctrl, Cpn1, Cyp2b10, Cyp2c65, Cyp2d26, Cyp3a11, Cyp3a25, Cyp4b1, Cyp4v3,
Deptor, Dgat2, Dmrtb1, Gpt, Dpyd, Drc1, Dusp6, Dyrk3, Egr1, Ehhadh, Emp1, Enpep, Enpp3, Epb41l3, Ephx2, Epop, Errfi1, Fabp1, Fam3c, Fam50b, Fcer1a, Fmo5, Foxa1, Fut2, Gcnt1,
Gm13363, Golt1a, Gpd1, Gpx7, Gsta1, Gsta4, Gstk1, Gstm3, Guca2b, H2-T24, Hdac1, Hoxb6, Hoxb9, Hspa1b, Hspa1l, Hsph1, Hyal2, Ier3, Ifi202b, Ifi27l2a, Igkv12-46, Insm2, Irs2, Isg15, Itln1,
Kdelr2, Rbp2, Khk, Lct, LOC676708, Ly6m, Lypd8l, Maf, Mat2a, Matn4, Mcpt1, Mcpt2, Methig1, Mpst, Ms4a10, Mttp, Myl7, Nags, Net1, Nkx2-1, Npas2, Nqo1, Nts, Oasl2, Oit3,
Ormdl3, Osr2, Pbk, Pdk4, Pdzk1, Pfn3, Ggt1, Phlda1, Plcb2, Plet1, Plscr1, Ccn3, Pm20d1, Pmm1, Pnlip, Pnliprp1, Ppy, Prap1, Prcc, Prkg2, Prop1, Prss2, Prss3b, Cap1, Prxl2b,
Psg23, Ptp4a1, Rab5c, Rdh7, Reg1, Reg2, Reg3b, Reg3g, Rfx1, Rnase1, Rnf186, Sco2, Sdr42e1, Sema7a, Serinc3, Sgk2, Sh3bgrl2, Sinhcaf, Slc10a2, Slc12a2, Slc12a8, Slc1a4, Slc25a35, Slc26a6, Slc27a2,
Slc27a4, Slc2a2, Slc5a1, Slc6a14, Slc71a2, Slc7a9, Slfn3, Slfn4, Smpdl3b, Sox1, Sox9, Spdef, Spmap2, Sppl2a, Sptssb, St6galnac1, Me1, Tcim, Tm4sf4, Tm4sf5, Tmem11, Tmem243, Tmigd1, Tmt1a2, Tpd52l1,
Tph1, Treh, Trim15, Trpv4, Try5, Ubc, Ugt2b5, Upb1, V165-D-J-C mu, Vnn1, Wnt9a, Xpnpep2, Zfp652, Zp1, Zp3

Gene list: quercetin DB04216 mouse GSE4262 sample 3427
Study: GSE4262
